Gene set: LJP007 HCC515 24H-SB-216763-10
Species: Homo sapiens
Database: Enrichr library LINCS L1000 Chem Pert
Set type: genes differentially expressed after treatment with a drug or compound
Resource: https://clue.io/

Up-regulated or higher (36):
- AIM2 (absent in melanoma 2)
- AMIGO2 (adhesion molecule with Ig like domain 2)
- BHLHE41 (basic helix-loop-helix family member e41)
- CCN1 (cellular communication network factor 1)
- DKK1 (dickkopf Wnt signaling pathway inhibitor 1)
- EGFR (epidermal growth factor receptor)
- EGR1 (early growth response 1)
- EGR2 (early growth response 2)
- ENPP2 (ectonucleotide pyrophosphatase/phosphodiesterase 2)
- ESR1 (estrogen receptor 1)
- GEM (GTP binding protein overexpressed in skeletal muscle)
- GPER1 (G protein-coupled estrogen receptor 1)
- GPX3 (glutathione peroxidase 3)
- HSD17B11 (hydroxysteroid 17-beta dehydrogenase 11)
- HSPD1 (heat shock protein family D (Hsp60) member 1)
- IFRD2 (interferon related developmental regulator 2)
- IGFBP3 (insulin like growth factor binding protein 3)
- IL1RN (interleukin 1 receptor antagonist)
- MLLT11 (MLLT11 transcription factor 7 cofactor)
- MME (membrane metalloendopeptidase)
- MMP12 (matrix metallopeptidase 12)
- MMP3 (matrix metallopeptidase 3)
- MSX1 (msh homeobox 1)
- NOL3 (nucleolar protein 3)
- PAM (peptidylglycine alpha-amidating monooxygenase)
- PRDX2 (peroxiredoxin 2)
- PTHLH (parathyroid hormone like hormone)
- SERPINB5 (serpin family B member 5)
- SLC25A46 (solute carrier family 25 member 46)
- SOX9 (SRY-box transcription factor 9)
- SPOCK1 (SPARC (osteonectin), cwcv and kazal like domains proteoglycan 1)
- SPTBN1 (spectrin beta, non-erythrocytic 1)
- TGFBI (transforming growth factor beta induced)
- TPSAB1 (tryptase alpha/beta 1)
- TPSB2 (tryptase beta 2)
- TUBB2A (tubulin beta 2A class IIa)

Down-regulated or lower (38):
ACAT2, ANGPT1, AQP3, BCL11A, BTG1, C5, CDH11, CES1, CFB, DAPK1, DCN, ERBB2, EXT1, FGA, FGB, FGFR2, FGG, FN1, GPM6B, H1-10, IGFBP7, IGKV4-1, IL6ST, ISG20, ISYNA1,
KRT19, LCN2, MDK, MEIS1, NTS, PAPSS2, POSTN, PYCARD, SMAD3, TM4SF1, TPM1, TSC22D3, TXNRD1
